Organism: Homo sapiens
Source: Enrichr library LINCS L1000 Chem Pert
Set type: genes differentially expressed after treatment with a drug or compound
Resource: https://clue.io/

Up-regulated or higher (24):
- ABAT (4-aminobutyrate aminotransferase)
- AMIGO2 (adhesion molecule with Ig like domain 2)
- ASMTL (acetylserotonin O-methyltransferase like)
- BHLHE41 (basic helix-loop-helix family member e41)
- CAST (calpastatin)
- CD47 (CD47 molecule)
- CXCL8 (C-X-C motif chemokine ligand 8)
- DUSP22 (dual specificity phosphatase 22)
- ELK3 (ETS transcription factor ELK3)
- ENPP1 (ectonucleotide pyrophosphatase/phosphodiesterase 1)
- GJA1 (gap junction protein alpha 1)
- IFI27 (interferon alpha inducible protein 27)
- LCN2 (lipocalin 2)
- LDOC1 (LDOC1 regulator of NFKB signaling)
- LXN (latexin)
- MUC16 (mucin 16, cell surface associated)
- MXRA5 (matrix remodeling associated 5)
- P4HTM (prolyl 4-hydroxylase, transmembrane)
- SERPINB6 (serpin family B member 6)
- SPRY1 (sprouty RTK signaling antagonist 1)
- THBS2 (thrombospondin 2)
- TIMP3 (TIMP metallopeptidase inhibitor 3)
- TXNIP (thioredoxin interacting protein)
- ZBED2 (zinc finger BED-type containing 2)

Down-regulated or lower (94):
- ANP32E (acidic nuclear phosphoprotein 32 family member E)
- ASF1B (anti-silencing function 1B histone chaperone)
- ASPM (assembly factor for spindle microtubules)
- AURKA (aurora kinase A)
- AURKB (aurora kinase B)
- BCL2 (BCL2 apoptosis regulator)
- BIRC5 (baculoviral IAP repeat containing 5)
- BRCA1 (BRCA1 DNA repair associated)
- BUB1 (BUB1 mitotic checkpoint serine/threonine kinase)
- CA2 (carbonic anhydrase 2)
- CBR3 (carbonyl reductase 3)
- CCL19 (C-C motif chemokine ligand 19)
- CCNA2 (cyclin A2)
- CCNB2 (cyclin B2)
- CCNE2 (cyclin E2)
- CCNF (cyclin F)
- CDC7 (cell division cycle 7)
- CDCA3 (cell division cycle associated 3)
- CDCA8 (cell division cycle associated 8)
- CDK1 (cyclin dependent kinase 1)
- CDKN1A (cyclin dependent kinase inhibitor 1A)
- CDKN3 (cyclin dependent kinase inhibitor 3)
- CEACAM6 (CEA cell adhesion molecule 6)
- CENPA (centromere protein A)
- CENPU (centromere protein U)
- CEP55 (centrosomal protein 55)
- CIT (citron rho-interacting serine/threonine kinase)
- CLC (Charcot-Leyden crystal galectin)
- CXCL13 (C-X-C motif chemokine ligand 13)
- DBF4 (DBF4-CDC7 kinase regulatory subunit)
- DLGAP5 (DLG associated protein 5)
- DNAJC9 (DnaJ heat shock protein family (Hsp40) member C9)
- DONSON (DNA replication fork stabilization factor DONSON)
- DTL (denticleless E3 ubiquitin protein ligase adapter)
- ENPP2 (ectonucleotide pyrophosphatase/phosphodiesterase 2)
- EXO1 (exonuclease 1)
- EZH2 (enhancer of zeste 2 polycomb repressive complex 2 subunit)
- FANCI (FA complementation group I)
- FBXO5 (F-box protein 5)
- FOXM1 (forkhead box M1)
- GINS2 (GINS complex subunit 2)
- GMNN (geminin DNA replication inhibitor)
- GTSE1 (G2 and S-phase expressed 1)
- H2AZ2 (H2A.Z variant histone 2)
- HJURP (Holliday junction recognition protein)
- HMGB1 (high mobility group box 1)
- HMGB2 (high mobility group box 2)
- HMMR (hyaluronan mediated motility receptor)
- ID1 (inhibitor of DNA binding 1)
- KIF11 (kinesin family member 11)
- KIF15 (kinesin family member 15)
- KIF18B (kinesin family member 18B)
- KIF20A (kinesin family member 20A)
- KIF23 (kinesin family member 23)
- KIF4A (kinesin family member 4A)
- KIF5C (kinesin family member 5C)
- LMNB1 (lamin B1)
- MAD2L1 (mitotic arrest deficient 2 like 1)
- MCM10 (minichromosome maintenance 10 replication initiation factor)
- MELK (maternal embryonic leucine zipper kinase)
- MKI67 (marker of proliferation Ki-67)
- MYBL1 (MYB proto-oncogene like 1)
- NCAPG (non-SMC condensin I complex subunit G)
- NCAPG2 (non-SMC condensin II complex subunit G2)
- NDC80 (NDC80 kinetochore complex component)
- NEIL3 (nei like DNA glycosylase 3)
- NEK2 (NIMA related kinase 2)
- NES (nestin)
- NIBAN1 (niban apoptosis regulator 1)
- NSD2 (nuclear receptor binding SET domain protein 2)
- NUSAP1 (nucleolar and spindle associated protein 1)
- OIP5 (Opa interacting protein 5)
- PBK (PDZ binding kinase)
- PCNA (proliferating cell nuclear antigen)
- PEG10 (paternally expressed 10)
- PLK1 (polo like kinase 1)
- PRG2 (proteoglycan 2, pro eosinophil major basic protein)
- PTTG1 (PTTG1 regulator of sister chromatid separation, securin)
- RACGAP1 (Rac GTPase activating protein 1)
- RAD51 (RAD51 recombinase)
- RAD51AP1 (RAD51 associated protein 1)
- RRM2 (ribonucleotide reductase regulatory subunit M2)
- SHCBP1 (SHC binding and spindle associated 1)
- SPC25 (SPC25 component of NDC80 kinetochore complex)
- STMN1 (stathmin 1)
- SYNE2 (spectrin repeat containing nuclear envelope protein 2)
- TACC3 (transforming acidic coiled-coil containing protein 3)
- TMEM97 (transmembrane protein 97)
- TMPO (thymopoietin)
- TOP2A (DNA topoisomerase II alpha)
- TPX2 (TPX2 microtubule nucleation factor)
- UBE2C (ubiquitin conjugating enzyme E2 C)
- YKT6 (YKT6 vesicular SNARE protein)
- ZWINT (ZW10 interacting kinetochore protein)

Gene list: LJP006 MDAMB231 24H-palbociclib-0.12
